Organism: Homo sapiens
Source: Enrichr library Old CMAP
Set type: genes differentially expressed after treatment with a drug or compound
Resource: http://www.broadinstitute.org/cmap/

Up-regulated or higher (100):
- MNMIP1 (manchette microtubule inner protein 1)
- TEX261 (testis expressed 261)
- BCL11B (BCL11 transcription factor B)
- PHF20 (PHD finger protein 20)
- INO80B (INO80 complex subunit B)
- IDS (iduronate 2-sulfatase)
- BET1L (Bet1 golgi vesicular membrane trafficking protein like)
- BTNL3 (butyrophilin like 3)
- STK16 (serine/threonine kinase 16)
- CORO1B (coronin 1B)
- RAB36 (RAB36, member RAS oncogene family)
- DVL3 (dishevelled segment polarity protein 3)
- FGF1 (fibroblast growth factor 1)
- DLG3 (discs large MAGUK scaffold protein 3)
- SAMD4A (sterile alpha motif domain containing 4A)
- PDGFA (platelet derived growth factor subunit A)
- RARG (retinoic acid receptor gamma)
- VPS50 (VPS50 subunit of EARP/GARPII complex)
- SLC10A2 (solute carrier family 10 member 2)
- CDK6 (cyclin dependent kinase 6)
- PARP6 (poly(ADP-ribose) polymerase family member 6)
- CD300A (CD300a molecule)
- ASAP3 (ArfGAP with SH3 domain, ankyrin repeat and PH domain 3)
- PLA2G6 (phospholipase A2 group VI)
- PATZ1 (POZ/BTB and AT hook containing zinc finger 1)
- DNAJB12 (DnaJ heat shock protein family (Hsp40) member B12)
- APBB2 (amyloid beta precursor protein binding family B member 2)
- ZFPM2 (zinc finger protein, FOG family member 2)
- DTNA (dystrobrevin alpha)
- BTG2 (BTG anti-proliferation factor 2)
- NPIPB15 (nuclear pore complex interacting protein family member B15)
- TSPAN1 (tetraspanin 1)
- ZNF573 (zinc finger protein 573)
- FAAP24 (FA core complex associated protein 24)
- KCTD14 (potassium channel tetramerization domain containing 14)
- DVL2 (dishevelled segment polarity protein 2)
- MRPS12 (mitochondrial ribosomal protein S12)
- WNK1 (WNK lysine deficient protein kinase 1)
- BLTP3B (bridge-like lipid transfer protein family member 3B)
- ZNF215 (zinc finger protein 215)
- SOS2 (SOS Ras/Rho guanine nucleotide exchange factor 2)
- TENT5C (terminal nucleotidyltransferase 5C)
- SLC35F6 (solute carrier family 35 member F6)
- SP1 (Sp1 transcription factor)
- ITPK1 (inositol-tetrakisphosphate 1-kinase)
- ADGRL2 (adhesion G protein-coupled receptor L2)
- PHLDB1 (pleckstrin homology like domain family B member 1)
- RAB35 (RAB35, member RAS oncogene family)
- MEF2D (myocyte enhancer factor 2D)
- PALM (paralemmin)
- ZNF589 (zinc finger protein 589)
- UAP1L1 (UDP-N-acetylglucosamine pyrophosphorylase 1 like 1)
- VAV2 (vav guanine nucleotide exchange factor 2)
- NMT1 (N-myristoyltransferase 1)
- PRPH2 (peripherin 2)
- AHSP (alpha hemoglobin stabilizing protein)
- TIAM2 (TIAM Rac1 associated GEF 2)
- SPATA6 (spermatogenesis associated 6)
- TLR1 (toll like receptor 1)
- NPC1 (NPC intracellular cholesterol transporter 1)
- TP53I11 (tumor protein p53 inducible protein 11)
- CDKN1C (cyclin dependent kinase inhibitor 1C)
- PPARA (peroxisome proliferator activated receptor alpha)
- KITLG (KIT ligand)
- TMEM74B (transmembrane protein 74B)
- PTP4A3 (protein tyrosine phosphatase 4A3)
- H3C11 (H3 clustered histone 11)
- ADD1 (adducin 1)
- PSD4 (pleckstrin and Sec7 domain containing 4)
- OR1D2 (olfactory receptor family 1 subfamily D member 2)
- SLC9A7 (solute carrier family 9 member A7)
- TBX1 (T-box transcription factor 1)
- DKFZP434C153
- ICOSLG (inducible T cell costimulator ligand)
- APAF1 (apoptotic peptidase activating factor 1)
- IL22 (interleukin 22)
- HIPK3 (homeodomain interacting protein kinase 3)
- DEPP1 (DEPP autophagy regulator 1)
- ZNF276 (zinc finger protein 276)
- HSF1 (heat shock transcription factor 1)
- DDX11 (DEAD/H-box helicase 11)
- RPL35A (ribosomal protein L35a)
- CLDN11 (claudin 11)
- BTN2A3P (butyrophilin subfamily 2 member A3, pseudogene)
- LIG3 (DNA ligase 3)
- SMARCA1 (SNF2 related chromatin remodeling ATPase 1)
- FKBP10 (FKBP prolyl isomerase 10)
- RANBP1 (RAN binding protein 1)
- MINDY1 (MINDY lysine 48 deubiquitinase 1)
- EVPL (envoplakin)
- EGR2 (early growth response 2)
- ZFP36L2 (ZFP36 like 2 zinc finger CCCH-type)
- PLK4 (polo like kinase 4)
- RAB40AL (RAB40A like)
- CPEB1 (cytoplasmic polyadenylation element binding protein 1)
- FUBP1 (far upstream element binding protein 1)
- DHODH (dihydroorotate dehydrogenase (quinone))
- CHRNB2 (cholinergic receptor nicotinic beta 2 subunit)
- HTR1F (5-hydroxytryptamine receptor 1F)
- ZC3H13 (zinc finger CCCH-type containing 13)

Down-regulated or lower (100):
ABCC2 ALPK1 AOC2 ARMCX4 ASH1L BIK CAPN15 CCDC85C CCRL2 CD79B CDON CENPO CGREF1 CHM CLSPN CREB5 CST1 CYP26B1 CYP27A1 CYP2J2 DBF4B DBNDD1 DDN DNAH17 ELOA2
EPHA4 ERN2 FAM186A FCGR2A FRS3 GMIP GPRASP3 GRTP1 H2AC14 H2BC15 H3C3 HAMP HDAC11 HOXB2 HOXC13 HPS6 HROB IBA57 IDI2-AS1 IL12B IL2 KDM4D KIRREL1 KLHL36 KLHL4
LINS1 LOC100287590 LOC100288387 LOC100288496 LOC100288941 LOC51152 LPAR4 MBL1P MED31 MEIS1 MGP MMP9 MNDA MYO1F NEUROD4 NME5 OLFML2A OLFML2B PAIP2B PAQR6 PDE6B POLL POM121 PPFIA4 PRDM14
PRF1 PWAR5 RNF126P1 RNF2 RUNX1-IT1 SELENOP SLC16A2 SLC5A2 SLC9A2 SMR3A SPATA1 SULT1B1 SYNGR3 TIGD6 TRMT9B TRPC5 UNC93B1 WDR25 WDR62 ZCWPW1 ZNF205 ZNF639 ZNF667 ZNF747 ZXDC

Gene set: cefaclor-6622
